# CPC009 MCF7 24H-BRD-A16820783-10.0

Organism: Homo sapiens
Source: Enrichr library LINCS L1000 Chem Pert
Set type: genes differentially expressed after treatment with a drug or compound
Resource: https://clue.io/

Up-regulated or higher (98):
- ABHD2 (abhydrolase domain containing 2, acylglycerol lipase)
- ADAM17 (ADAM metallopeptidase domain 17)
- AMACR (alpha-methylacyl-CoA racemase)
- AMN (amnion associated transmembrane protein)
- ANGEL2 (angel homolog 2)
- AOX1 (aldehyde oxidase 1)
- AP1M2 (adaptor related protein complex 1 subunit mu 2)
- ARHGAP11A (Rho GTPase activating protein 11A)
- ARHGAP25 (Rho GTPase activating protein 25)
- ARHGEF10 (Rho guanine nucleotide exchange factor 10)
- ASMTL (acetylserotonin O-methyltransferase like)
- ASPN (asporin)
- ASRGL1 (asparaginase and isoaspartyl peptidase 1)
- ATG3 (autophagy related 3)
- ATG9A (autophagy related 9A)
- ATP2B1 (ATPase plasma membrane Ca2+ transporting 1)
- ATP6V0E1 (ATPase H+ transporting V0 subunit e1)
- BDKRB2 (bradykinin receptor B2)
- BHLHE40 (basic helix-loop-helix family member e40)
- CACNA1I (calcium voltage-gated channel subunit alpha1 I)
- CAND1 (cullin associated and neddylation dissociated 1)
- CAPG (capping actin protein, gelsolin like)
- CAPN10 (calpain 10)
- CASP1 (caspase 1)
- CCL18 (C-C motif chemokine ligand 18)
- CD2AP (CD2 associated protein)
- CDHR1 (cadherin related family member 1)
- CEP135 (centrosomal protein 135)
- CHD8 (chromodomain helicase DNA binding protein 8)
- CLDN7 (claudin 7)
- CNN1 (calponin 1)
- COL16A1 (collagen type XVI alpha 1 chain)
- COL2A1 (collagen type II alpha 1 chain)
- COPZ1 (coat protein complex I subunit zeta 1)
- CORO1A (coronin 1A)
- CPA3 (carboxypeptidase A3)
- CREB3L1 (cAMP responsive element binding protein 3 like 1)
- CRLF1 (cytokine receptor like factor 1)
- CTRB2 (chymotrypsinogen B2)
- CYP2W1 (cytochrome P450 family 2 subfamily W member 1)
- CYP51A1 (cytochrome P450 family 51 subfamily A member 1)
- DDR2 (discoidin domain receptor tyrosine kinase 2)
- DKC1 (dyskerin pseudouridine synthase 1)
- DKK3 (dickkopf Wnt signaling pathway inhibitor 3)
- DNAJC22 (DnaJ heat shock protein family (Hsp40) member C22)
- DPY19L2P2 (DPY19L2 pseudogene 2)
- EGFR (epidermal growth factor receptor)
- EHD1 (EH domain containing 1)
- EIF4E (eukaryotic translation initiation factor 4E)
- ENDOU (endonuclease, poly(U) specific)
- ERBB3 (erb-b2 receptor tyrosine kinase 3)
- ERLIN1 (ER lipid raft associated 1)
- FAM234B (family with sequence similarity 234 member B)
- FDFT1 (farnesyl-diphosphate farnesyltransferase 1)
- FEZ2 (fasciculation and elongation protein zeta 2)
- GRID2 (glutamate ionotropic receptor delta type subunit 2)
- GRIK1 (glutamate ionotropic receptor kainate type subunit 1)
- H2BC8 (H2B clustered histone 8)
- HNRNPA3 (heterogeneous nuclear ribonucleoprotein A3)
- IFT22 (intraflagellar transport 22)
- IL21R (interleukin 21 receptor)
- ITGB3 (integrin subunit beta 3)
- ITGBL1 (integrin subunit beta like 1)
- JHY (junctional cadherin complex regulator)
- JUN (Jun proto-oncogene, AP-1 transcription factor subunit)
- KNOP1 (lysine rich nucleolar protein 1)
- LGR4 (leucine rich repeat containing G protein-coupled receptor 4)
- MAP1LC3B (microtubule associated protein 1 light chain 3 beta)
- MBNL1 (muscleblind like splicing regulator 1)
- MIS18A (MIS18 kinetochore protein A)
- MKNK1 (MAPK interacting serine/threonine kinase 1)
- NPAT (nuclear protein, coactivator of histone transcription)
- NUSAP1 (nucleolar and spindle associated protein 1)
- OR7C1 (olfactory receptor family 7 subfamily C member 1)
- PLXDC1 (plexin domain containing 1)
- PPP2R5D (protein phosphatase 2 regulatory subunit B'delta)
- PRKX (protein kinase cAMP-dependent X-linked catalytic subunit)
- PROS1 (protein S)
- PTK2B (protein tyrosine kinase 2 beta)
- RENBP (renin binding protein)
- SOX4 (SRY-box transcription factor 4)
- SPATA6 (spermatogenesis associated 6)
- STK10 (serine/threonine kinase 10)
- SYK (spleen associated tyrosine kinase)
- TGFBR2 (transforming growth factor beta receptor 2)
- ZDHHC11 (zDHHC palmitoyltransferase 11)
- ZNF783 (zinc finger protein 783)
- ZNF787 (zinc finger protein 787)
- ZNF79 (zinc finger protein 79)
- ZNHIT1 (zinc finger HIT-type containing 1)
- ZNHIT2 (zinc finger HIT-type containing 2)
- ZNHIT3 (zinc finger HIT-type containing 3)
- ZNHIT6 (zinc finger HIT-type containing 6)
- ZRSR2 (zinc finger CCCH-type, RNA binding motif and serine/arginine rich 2)
- ZSCAN12 (zinc finger and SCAN domain containing 12)
- ZSCAN16 (zinc finger and SCAN domain containing 16)
- ZYX (zyxin)
- ZZEF1 (zinc finger ZZ-type and EF-hand domain containing 1)

Down-regulated or lower (74):
ASS1 DECR1 CA5BP1 CALCRL LBR SYPL1 EPRS1 CLINT1 NRCAM WASHC3 COPB2 DHX9 S100A13 ARHGAP35 MROH9 MVB12B CLDN11 CSNK1D LRRC41 CNOT4 FLT1 ZNF451 TCF20 DUSP1 ARL1
AMD1 GZMB DNASE2 PREPL P4HA2 EHD2 AGL TMEM267 EIF4EBP1 MNAT1 PATJ MYOZ1 COCH AOAH DUSP3 ADD3 KCNK15 LAGE3 NR0B1 CAPN3 GARNL3 CCL13 LAMP1 CES3 PPID
BCL6 CLEC5A HCG4 CASP10 DPF2 ATP2A3 ANO10 AAK1 GUCY1A2 CBLL1 BCAR3 CD24 EXOC2 IL1A NR0B2 CDKN2A TM9SF3 CD7 C3 ANKRD2 GNPAT OPLAH ZNF329 ALDH6A1
